Pacemaker Conserved Sinoatrial Node GSE148515 1
Mus musculus, Enrichr library RNAseq Automatic GEO Signatures Mouse

Study: GSE148515
Set type: genes differentially expressed between conditions of a GEO RNA-seq study

Up-regulated or higher (250):
A930011G23Rik, Abca7, Abcc1, Abhd18, Ablim1, AC152063.15, Adamts1, Adamtsl5, Adap1, Adcyap1r1, Adgrb2, Adk, Adora1, Agtr1a, Alox8, Ankrd45, Aqp1, Arhgef28, Asap2, Aspscr1, Atp1a2, Atp1b2, Atp8a2, Azin1, BC034090,
Bmp2, Bmp4, Bmp7, Boc, Cachd1, Cacna1d, Cacna1g, Cacna2d2, Cacnb2, Cacnb4, Calca, Camk2a, Camk2b, Casq1, Cav1, Cckar, Ccnjl, Cdh3, Cdh4, Cdo1, Chit1, Chmp4c, Chrnb4, Cidea, Cish,
Clic5, Cnn1, Cntfr, Cntn2, Csdc2, Csmd1, Dgat2, Dhrs7c, Dok7, Drc8, Dtna, Eef1a2, Efnb2, Efr3b, Egln3, Elapor1, Ell2, Enox1, Enpep, Enpp1, Hlf, Ephb3, Etl4, Fabp3, Fam163a,
Fam78b, Fbn2, Fbxo32, Flrt3, Fmod, Frmpd1, Furin, Fzd7, Gabrg3, Gadd45g, Gal3st3, Gata5, Gcgr, Gde1, Gfra2, Gm8113, Gpc3, Gpr22, Gpr85, Gramd1b, Grid2, Gucy2e, H1f2, Hamp, Hcn1,
Hcn4, Hfe, Hs3st3b1, Hs6st2, Hspb6, Hspb8, Igf1, Igfbp5, Igsf1, Ikzf4, Inpp4a, Inpp5j, Isl1, Itgb8, Kcnb1, Kcnd3, Kif1a, Kitl, Klhdc8a, Kpna6, Lancl3, Lbh, Lclat1, Dld, Limch1,
Lnx1, Lrrn2, Lynx1, Mab21l2, Macrod2, Magi2, Maob, Map1a, Mapk10, Masp1, Mfsd6, Mib1, Mr1, Mstn, Myh11, Myh8, Ncan, Ndrg4, Nfasc, Nhsl2, Nid2, Nptn, Nptx1, Nt5c1a, Ntm,
Ntn4, Otof, Oxct1, Pcdh17, Pclo, Pde1a, Phactr1, Pitpnc1, Plcb1, Plcl1, Pln, Plppr1, Plxna2, Polr1b, Ppfia4, Prdm6, Prepl, Prok1, Prps2, Pum3, Pvalb, Rec114, Rgma, Rgs3, Rgs4,
Rgs6, Rhbdl3, Rps6ka2, Rps6ka6, Rras2, Rsrc1, S1pr3, Sacs, Sdk2, Sfrp5, Sgcb, Sgcd, Sh2d4a, Sh3gl3, Shisa6, Shisa9, Shox2, Slc16a12, Slc24a2, Slc41a1, Slc6a17, Smad9, Smim30, Smoc2, Smyd2,
Snrpn, Sobp, Socs3, Spata13, Spats2l, Sphkap, Spon1, Sptssb, Ssbp2, Sstr3, Sstr4, Stim1, Sulf2, Syn2, Synpo2, Syt13, Tbc1d8, Tbx18, Tbx3, Tbxa2r, Tcap, Tdrp, Tenm3, Tenm4, Tfcp2l1,
Th, Thbd, Thsd4, Tjp1, Tmc7, Tmem47, Tnfrsf19, Tnik, Tpm1, Trap1, Trim9, Tub, Tuba4a, Uchl1, Unc5c, Unc80, Vsnl1, Wfdc1, Wnt5a, Xirp2, Ywhah, Zdhhc2, Zdhhc9, Zfhx4, Znrf1

Down-regulated or lower (250):
Abca1, Abcc8, Abcc9, Acp5, Actn1, Actn4, Adap2, Adcy1, Aebp1, Angpt1, Antxr1, Anxa5, Apobec1, Apoe, Arap2, Arhgap20, Arhgap29, Arrdc3, Art5, Atrnl1, B2m, BB114814, Bcl2a1b, Bmp10, Btg1,
C1qb, C3ar1, C5ar1, Capn6, Ccl12, Ccl9, Ccng2, Cd14, Cd180, Cd24a, Cd300c2, Cd300ld3, Cd38, Cd44, Cd48, Cd52, Cd68, Cd72, Cdcp3, Cdh20, Cers6, Ces1d, Cfh, Chn1, Clca3a1,
Clcn6, Clec4d, Clec4f, Clec4n, Col4a1, Csf2rb, Ctsc, Ctss, Diaph1, Doc2g, Dsg2, Dusp18, Dusp6, Dyrk2, Ebf1, Ecm1, Ehbp1, Elf4, Emid1, Entpd1, Epas1, Eps8, Epsti1, Etv1, Ext2,
Eya1, F2r, Fbln1, Fcer1g, Fcgr3, Fgf12, Fgl2, Fhl1, Fn1, Fndc3c1, Frmd4a, Ftl1, Fxyd5, Fyn, Gja1, Gja5, GM28372, Gng12, Grk5, Gstp2, Gvin1, H2-D1, H2-K1, Heg1, Helz2,
Hey1, Dap, Ifih1, Igf2, Igf2bp1, Igf2bp3, Igsf6, Il10ra, Il1a, Il1b, Iqgap1, Itga1, Itgal, Itgax, Itm2c, Itpr2, Jag1, Kcnc2, Kcnd2, Kcnh7, Kcnj2, Kctd15, Kdelr3, Kirrel1, Klf6,
Lad1, Lamp2, Lilrb4a, Lilrb4b, Litaf, Lpcat2, Lrrc25, Lta4h, Ltbp4, Ly9, Lyz2, Maml2, Man2b1, Marcks, Marcksl1, Mb, Mest, Mex3a, Mmp13, Mmp14, Mpeg1, Ms4a14, Ms4a4a, Ms4a7, Mylk3,
Nampt, Nav1, Ndnf, Nfatc1, Nlrp1b, Myc, Notch1, Nppa, Npy1r, Nudt4, Oas1a, Oas2, Osr2, Otulinl, Pabir2, Pam, Parp8, Pcdh7, Pde9a, Pdia5, Pdzd2, Pdzrn4, Peg3, Phlda1, Piezo1,
Pilrb2, Plagl1, Plcb3, Plekha7, Plin2, Plxnc1, Podn, Ppip5k2, Ppp1r15a, Mbp, Prrt1, Psd3, Ptgfrn, Ptgs1, Ptk7, Ptprf, Ptpro, Rcn1, Renbp, Rgs1, Rgs2, Rhoj, Rassf4, Rinl, RP24-560O24.2,
Rpp25, Sbk2, Sbk3, Scn10a, Septin11, Septin3, Sestd1, Spp1, Sh3bp4, Sh3tc2, Shisa5, Sirpa, Sirpb1c, Slc11a1, Slc15a3, Slc16a2, Slc25a13, Slc39a8, Slc40a1, Slc7a7, Slit2, Spry4, Srgn, Steap3, Tagln2,
Tbc1d1, Tcf7l2, Tg, Tgfbi, Tgfbr3, Thbs1, Thbs3, Tkt, Tmcc3, Tmem163, Tnfaip3, Tnfaip8l2, Tppp, Trf, Trim47, Tshz2, Tyrobp, Ucp2, Vav1, Vdr, Vim, Vstm4, Wdfy4, Zfp579, Zim1
